Organism: Homo sapiens
Source: Harmonizome dataset Tahoe Therapeutics Tahoe 100M Perturbation Atlas
Set type: drug perturbation
Association: gene-drug perturbation associations by differential expression of gene following drug perturbation
Measurement: gene expression by RNA-seq

Increased expression (100):
- GAPDH (glyceraldehyde-3-phosphate dehydrogenase)
- EEF2 (eukaryotic translation elongation factor 2)
- EREG (epiregulin)
- NDRG1 (N-myc downstream regulated 1)
- SPTBN1 (spectrin beta, non-erythrocytic 1)
- RNF43 (ring finger protein 43)
- RPS12 (ribosomal protein S12)
- ONECUT3 (one cut homeobox 3)
- RPS2 (ribosomal protein S2)
- AREG (amphiregulin)
- FTH1 (ferritin heavy chain 1)
- TMTC2 (transmembrane O-mannosyltransferase targeting cadherins 2)
- PLAUR (plasminogen activator, urokinase receptor)
- TNFRSF10B (TNF receptor superfamily member 10b)
- MYO1E (myosin IE)
- ITGA2 (integrin subunit alpha 2)
- PRELID2 (PRELI domain containing 2)
- FAT1 (FAT atypical cadherin 1)
- GPA33 (glycoprotein A33)
- CALR (calreticulin)
- ACTG1 (actin gamma 1)
- PCBP1 (poly(rC) binding protein 1)
- ERRFI1 (ERBB receptor feedback inhibitor 1)
- HSPA8 (heat shock protein family A (Hsp70) member 8)
- CDCP1 (CUB domain containing protein 1)
- EIF1 (eukaryotic translation initiation factor 1)
- PGK1 (phosphoglycerate kinase 1)
- KLF6 (KLF transcription factor 6)
- PRSS3 (serine protease 3)
- MYH9 (myosin heavy chain 9)
- VDR (vitamin D receptor)
- CYP3A5 (cytochrome P450 family 3 subfamily A member 5)
- TMED2 (transmembrane p24 trafficking protein 2)
- HIVEP2 (HIVEP zinc finger 2)
- MXI1 (MAX interactor 1, dimerization protein)
- LOC102724023 (glutamine amidotransferase class 1 domain containing 3B)
- LAMC2 (laminin subunit gamma 2)
- TNS4 (tensin 4)
- LDHA (lactate dehydrogenase A)
- RPL23 (ribosomal protein L23)
- FAM13A (family with sequence similarity 13 member A)
- GAK (cyclin G associated kinase)
- FHL2 (four and a half LIM domains 2)
- CTNNB1 (catenin beta 1)
- SLC2A1 (solute carrier family 2 member 1)
- TGFBR2 (transforming growth factor beta receptor 2)
- CSNK1A1 (casein kinase 1 alpha 1)
- B4GALT5 (beta-1,4-galactosyltransferase 5)
- CLIC1 (CLIC family member 1)
- SFTPA2 (surfactant protein A2)
- CDH17 (cadherin 17)
- HOOK2 (hook microtubule tethering protein 2)
- DDIT4 (DNA damage inducible transcript 4)
- BNIP3 (BCL2 interacting protein 3)
- EIF2S2 (eukaryotic translation initiation factor 2 subunit beta)
- RPLP0 (ribosomal protein lateral stalk subunit P0)
- ATXN1 (ataxin 1)
- KLF5 (KLF transcription factor 5)
- NFAT5 (nuclear factor of activated T cells 5)
- ANKRD12 (ankyrin repeat domain 12)
- ELF3 (E74 like ETS transcription factor 3)
- SERPINB1 (serpin family B member 1)
- NCEH1 (neutral cholesterol ester hydrolase 1)
- TWF1 (twinfilin actin binding protein 1)
- NKD1 (NKD inhibitor of Wnt signaling pathway 1)
- GBE1 (1,4-alpha-glucan branching enzyme 1)
- CRKL (CRK like proto-oncogene, adaptor protein)
- STAT3 (signal transducer and activator of transcription 3)
- DUSP4 (dual specificity phosphatase 4)
- IGFL2 (IGF like family member 2)
- NEBL (nebulette)
- SEMA4B (semaphorin 4B)
- TRIB3 (tribbles pseudokinase 3)
- CLTC (clathrin heavy chain)
- UBR4 (ubiquitin protein ligase E3 component n-recognin 4)
- KDM3A (lysine demethylase 3A)
- BNIP3L (BCL2 interacting protein 3 like)
- B2M (beta-2-microglobulin)
- ARL5B (ARF like GTPase 5B)
- RPL4 (ribosomal protein L4)
- SERINC1 (serine incorporator 1)
- NR4A2 (nuclear receptor subfamily 4 group A member 2)
- SET (SET nuclear proto-oncogene)
- CEACAM1 (CEA cell adhesion molecule 1)
- CEMIP (cell migration inducing hyaluronidase 1)
- KIF5B (kinesin family member 5B)
- TRIOBP (TRIO and F-actin binding protein)
- ARHGAP35 (Rho GTPase activating protein 35)
- ANXA2 (annexin A2)
- CD44 (CD44 molecule (IN blood group))
- PKP2 (plakophilin 2)
- SYNE3 (spectrin repeat containing nuclear envelope family member 3)
- NFE2L1 (NFE2 like bZIP transcription factor 1)
- PTCH1 (patched 1)
- PDZD8 (PDZ domain containing 8)
- F3 (coagulation factor III, tissue factor)
- JAG1 (jagged canonical Notch ligand 1)
- ARF1 (ARF GTPase 1)
- SPRED1 (sprouty related EVH1 domain containing 1)
- FLNA (filamin A)

Decreased expression (100):
NPSR1 PTMA NALF1 MUC6 ITGA6 GMDS TMSB10 EZR HSPA5 GCC2 PTPRK GPHN HSP90B1 BCAT1 GRIN2B AGAP1 GREB1L ALCAM RPS6 PDE4D EMP1 CALB1 LMO7 RPS6KA5 ANXA1
FOS AHNAK BIRC6 EHBP1 HSP90AA1 NCOR1 PABPC1 DSTN GOLGA4 ZCCHC7 RNF217 KRT18 TRIO TTC3 AGR2 LMNA MSI2 FUT8 NAB1 ATP1B1 CD2AP DLG1 RBPJ SLC5A3 MAML3
PHLDA1 LIMS1 S100A6 PARD3 FBXW7 NFIA LGALS3 ARID5B PSD3 MON2 GLS2 MTHFD1L CANX SBF2 MMAB RALGPS2 SETD5 PTK2 PPARG ASPH ARHGAP6 CDC42BPA PKP4 MUC17 MAML2
FLNB IARS1 NCOR2 LRBA ZFAND3 CASK CD55 SLC38A2 SLC35F3 ADD3 NOP58 SEC31A UBE3C FNDC3B LGR4 CNOT2 HSPD1 MAP4 THOC2 SERPINE2 USP34 MECOM EVI5 GRB10 MGAT5

Gene set: Flutamide_LS 180
Flutamide perturbation in LS 180 cell line (Tahoe Therapeutics)
